BRD-K23673040_(Naphthalen-1-ylamino)-acetic acid [1-(5-nitro-furan-2-yl)-meth-(E)-ylidene]-hydrazide_A375_6.0_h_10.0_um
Homo sapiens, Harmonizome dataset LINCS L1000 CMAP Signatures of Differentially Expressed Genes for Small Molecules

Set type: small molecule perturbation
Association: gene-small molecule associations by differential expression of gene following small molecule perturbation
Measurement: gene expression by L1000 assay

Increased expression (47):
1060P11.3, ADIRF, ADRB2, AMPD3, ANO10, CADM1, CDH6, CHI3L1, COL4A5, CRIM1, CRISP3, CXCR4, DDX42, DEFA5, DHRS2, DLK1, FOLR1, FOSL2, GPM6B, H2BC8, HLA-DQA1, IGFBP5, JCHAIN, KCNJ2, LAPTM5,
LGR5, LPAR1, LYN, MYLK, NLRP2, OGFRL1, PEG3, RBP1, RBPMS, REG1A, RRAD, SCG5, SCGB1A1, SFTPC, ST6GALNAC5, THBS1, TIAM1, TNFRSF11B, TRIM38, UCP2, WNT5A, ZNF331

Decreased expression (59):
- SRPX (sushi repeat containing protein X-linked)
- EMP3 (epithelial membrane protein 3 (MAM blood group))
- COX6B1 (cytochrome c oxidase subunit 6B1)
- UQCRC2 (ubiquinol-cytochrome c reductase core protein 2)
- TNFRSF10B (TNF receptor superfamily member 10b)
- TMEM176B (transmembrane protein 176B)
- IER3 (immediate early response 3)
- TBCB (tubulin folding cofactor B)
- ACSL3 (acyl-CoA synthetase long chain family member 3)
- PRNP (prion protein (Kanno blood group))
- EIF2S2 (eukaryotic translation initiation factor 2 subunit beta)
- ELP1 (elongator acetyltransferase complex subunit 1)
- DRAP1 (DR1 associated protein 1)
- RGS2 (regulator of G protein signaling 2)
- VDAC1 (voltage dependent anion channel 1)
- AFG2B (AAA ATPase AFG2B)
- SCO2 (synthesis of cytochrome C oxidase 2)
- FAM3C (FAM3 metabolism regulating signaling molecule C)
- PIN1 (peptidylprolyl cis/trans isomerase, NIMA-interacting 1)
- ERLIN1 (ER lipid raft associated 1)
- SKIC8 (SKI8 subunit of superkiller complex)
- DERA (deoxyribose-phosphate aldolase)
- MMP7 (matrix metallopeptidase 7)
- LGALS1 (galectin 1)
- TM9SF3 (transmembrane 9 superfamily member 3)
- DYNLRB1 (dynein light chain roadblock-type 1)
- NPM3 (nucleophosmin/nucleoplasmin 3)
- PRMT1 (protein arginine methyltransferase 1)
- MRPL22 (mitochondrial ribosomal protein L22)
- MRPS12 (mitochondrial ribosomal protein S12)
- ATP5F1D (ATP synthase F1 subunit delta)
- FXYD3 (FXYD domain containing ion transport regulator 3)
- SGK1 (serum/glucocorticoid regulated kinase 1)
- PCDH9 (protocadherin 9)
- SLC35F2 (solute carrier family 35 member F2)
- MRPL23 (mitochondrial ribosomal protein L23)
- TLE1 (TLE family member 1, transcriptional corepressor)
- HAT1 (histone acetyltransferase 1)
- TFPI (tissue factor pathway inhibitor)
- TNFRSF21 (TNF receptor superfamily member 21)
- AZGP1 (alpha-2-glycoprotein 1, zinc-binding)
- ANP32A (acidic nuclear phosphoprotein 32 family member A)
- PHB1 (prohibitin 1)
- SNX10 (sorting nexin 10)
- CPNE1 (copine 1)
- SCAND1 (SCAN domain containing 1)
- POLR2I (RNA polymerase II subunit I)
- CDCA4 (cell division cycle associated 4)
- ESD (esterase D)
- CYC1 (cytochrome c1)
- CAB39 (calcium binding protein 39)
- CIAPIN1 (cytokine induced apoptosis inhibitor 1)
- PTPN3 (protein tyrosine phosphatase non-receptor type 3)
- HOXA10 (homeobox A10)
- PHLDA2 (pleckstrin homology like domain family A member 2)
- GATM (glycine amidinotransferase)
- CCT7 (chaperonin containing TCP1 subunit 7)
- GOT1 (glutamic-oxaloacetic transaminase 1)
- PCCB (propionyl-CoA carboxylase subunit beta)
